Various Tox Tumor-Infiltrating Over-Expressing GSE126973 1
Mus musculus, Enrichr library RNAseq Automatic GEO Signatures Mouse

Study: GSE126973
Set type: genes differentially expressed between conditions of a GEO RNA-seq study

Up-regulated or higher (250):
2610318N02Rik, Acod1, Acot7, Adap1, Adk, Adora2a, Ahnak, Aifm2, Ak4, Anxa2, Arl4d, Arsb, Asf1b, Asns, Atcay, Rad54l, Atxn1, Aunip, Aurka, Aurkb, Bag2, BC030867, BC035044, Bcat1, Bcl2l1,
Bcl2l11, Bcl6b, Bhlhe40, Birc5, Bub1b, Calcb, Casp3, Ccl3, Ccl4, Ccl5, Ccnb1, Ccnb2, Ccnf, Ccr5, Cd160, Cd200, Cd22, Cdc20, Cdc25c, Cdc45, Cdc6, Cdca2, Cdca3, Cdca5, Cdca7,
Cdca8, Cdk1, Cenpm, Chlsn, Chsy1, Cldnd1, Coro2a, Crabp2, Crtam, Csf2, Ctla2a, Ctla2b, Ctla4, Cxcr3, Cxcr5, Dazap1, Dtl, Efhd2, Egr2, Eme1, Eno3, Eomes, Espl1, F2rl2, Fabp5,
Fasl, Fhl2, Fndc3b, Fos, Foxm1, Fuca2, Gabarapl1, Gadd45b, Gapdh, Rgs16, Gins1, Gins2, Gm10052, Gm13237, Gm29094, Gpr15, Gpr84, Gramd1b, Gsto1, Gtse1, Gusb, Gzmb, Hip1r, HIST1H2AP, Hmgb2,
Hnrnpa1, Hnrnpa2b1, Ier3, Ifng, Ifngr1, Igf2r, Ikzf3, Il10ra, Il18rap, Il2, Il2rb, Il3ra, Impdh2-ps, Incenp, Irag2, Irf4, Irf8, Itgax, Itih5, Izumo1r, Jdp2, Kcnk5, Kdm4d, Kif18b, Kif20a,
Kif22, Klra1, Klra13-ps, Klra6, Klra7, Klrb1c, Klrc1, Klrc2, Klrk1, Kpna2, Lag3, Lgals3, Lif, Lig1, Lilrb4a, Lilrb4b, Litaf, Lratd1, Lrrk1, Mapre2, Lpcat4, Mcm10, Mcm5, Mcm6, Mctp1,
Memo1, Mgarp, Mlkl, Mmd, Mtfr2, Mxd3, Nat10, Ncaph, Nek2, Nfkbid, Nmral1, Myc, Nr4a1, Nr4a2, Nr4a3, Nrgn, Nuf2, Osbpl3, Pbk, Pclaf, Pctp, Pdcd1, Pdcd1lg2, Pdlim7, Pes1,
Pgam1, Pimreg, Pkhd1l1, Plek, Plk1, Plpp5, Plscr1, Pou2af1, Ppm1j, Prr13, Psat1, Ptger2, Pvrig, Racgap1, Rasl12, Rcc1, Rfc5, Rilpl2, Ripk3, Rnf43, Rrm2, Rtn3, Samd3, Sdf2l1, Serpina3g,
Serpinb9, Sh2d2a, Shmt1, Slamf7, Slbp, Slc29a1, Slc9b2, Slco4a1, Smim3, Spc24, Spc25, Spry1, Srgap3, Srsf7, St14, St3gal4, Stc2, Stmn1, Synpo, Tacc3, Tafa3, Tbx21, Tcf19, Thop1, Tigit,
Tk1, Tmbim1, Tmem38b, Tmem97, Tnf, Tnfrsf9, Tnfsf14, Tnfsf9, Tpi1, Troap, Tspan4, Ttc39b, Tyms, Ubash3b, Ube2c, Uhrf1, Unc119, Utf1, Vim, Vsig10l, Xcl1, Rad51, Zbtb32, Zcchc18, Zfp296

Down-regulated or lower (250):
Dusp10, Zfp68, Fbxo32, Siah1a, Sla2, Zcchc12, Gm12258, Rcn3, Cab39l, Zfp638, Il7r, Birc2, Traj59, Mga, Trdc, Ifit1bl1, Cdkal1, Arl4c, Islr, Cd8a, Rapgef4, Rasgrp1, Clcf1, Fam78a, GM10800,
Pals1, Uso1, Zfp866, Zfp148, Slc17a9, Arhgef6, Ly6c1, Mia3, Mturn, Ephb6, Jak1, Sp100, Ctdspl2, Ptprc, Hpcal1, Col1a2, Zfp110, Jakmip1, Kdm5a, Zfp874b, Trim30a, Stat1, Lnpep, Ccr7, Lrrc42,
Klf13, Gbp4, Cast, Zcchc7, Cebpz, Npc2, Tnfrsf25, Rcbtb2, Trat1, Trmo, Dmtf1, Tmem9, Trib2, Ccnjl, Tlr12, Scoc, Art4, G430095P16Rik, Zmym2, Gm14928, Pde4b, Ddx60, Ldlrap1, Cd8b1, Zfp60,
Slc6a19, Tbxa2r, AI467606, Gpbp1, Arhgap15, Trbj1-7, Enpp4, Sh3kbp1, Acp5, Sec22c, Oxr1, Aqp11, Gm17132, Xkrx, Themis, GM10717, Abhd8, Hid1, Rflnb, Tec, GM10719, Cdc40, Ipcef1, Yme1l1, Lpar6,
Cd1d2, Cbll1, Igfbp4, N4bp2l2, H2bc21, Ddx52, Rictor, Aadacl2fm2, Gbp6, A430033K04Rik, Tuba4a, Zfp959, Cltc, Ssbp2, Scml4, Ecscr, Eeig1, Cenpq, Gm17131, Peli1, Gbp9, Rfc1, Pik3c2a, Tuba1a, Edrf1,
Prkacb, Dntt, Bclaf1, Treml2, Usp15, Nipal1, Sbno1, Tmem71, Trdv2-2, Dip2c, Dpp4, Med13l, Sec62, Thada, Tha1, Cntrl, Csde1, Alkbh4, 4930523C07Rik, Cd96, Gbp7, Bace1, BC147527, Glt8d2, Kif23,
Ifit3, Rapgef6, Card6, Fam234b, Pcsk1, Paqr7, Pdk1, Tmem59, Cdc5l, Tpp2, Klf6, Prpf40a, 9930012K11Rik, Mbnl1, Mettl8, Ccr9, Itgae, Trnt1, Tmie, Zfp27, Lypd6b, Usp8, Elf1, Trbj1-1, Haus2,
Abcc5, 9930111J21Rik2, Slc16a5, GM10801, Rab3ip, S1pr1, Bltp1, Zfr, Rhoh, Dtx1, Actn1, Ly75, Slfn8, Lef1, Patj, Vmac, Nae1, Ldhb, Prrg1, Clec2i, Zfp157, Apol7e, Eif4a2, Marchf7, Ctso,
Kcna2, Pibf1, Tgtp2, Actn2, Pnrc2, Fbxw10, Gm11346, Grap2, Eya2, Cacna2d4, Chd2, Calcrl, Mndal, Chrna9, BC106179, Mfap1b, Kdm3a, Tax1bp1, Zp3r, Tubgcp5, Dnttip2, Zfp963, Cdk19, Fyb1, Stk17b,
Ikzf5, Gm15280, Sp4, Crbn, Ntrk3, Rnf167, Satb1, Rigi, Slf2, Tgtp1, GM11168, Washc4, Sit1, Tdrp, Vps35, Ampd1, Kcnh3, Amigo2, Selenop, Adgrb2, Map7, GM10721, Slc12a7, Cep97, Ripor2
